Gene list: K562 CARMOFUR 10NM 24H
Species: Homo sapiens
Database: Enrichr library Sciplex Drug Perturbation Signatures 2025
Set type: genes differentially expressed after treatment with a drug or compound
Resource: https://jaspar.elixir.no/

Up-regulated or higher (499):
ENOX2, WDR37, JUP, EIF2AK1, ATF7IP2, PRKAR2A, TLK1, MYO18B, GOLGA4, SLC25A12, TTC28, ZNHIT1, CHD6, MUSK, R3HDM1, SLC6A6, TSG101, ERBIN, TAC4, MRPL13, LAPTM4B, ARHGEF6, DGCR8, CTBP2, KLHL36,
THADA, NCOA6, GPHRA, ATP11A, IARS2, LOC112694756, RHBDD1, RCSD1, PHACTR2, MDN1, NUCB1, AFDN, LCLAT1, BRIP1, TFR2, BABAM2, KIF3B, CFLAR, PWP1, GIPR, ANP32E, CMBL, MLXIP, CYB5B, NUP214,
USP3, SASH1, HSP90B1, DLGAP4, PPIP5K1, FTL, NOC2L, AARSD1, MED15, RPL15, SUCO, UPF2, ZDHHC3, ITFG1, NUP160, JADE1, RPRD2, PHF20, WDR59, GALK2, RTN3, AQR, RBM33, BBS7, LIMS1,
SAMD4A, PDLIM1, DDX56, ELAPOR2, CEP104, CLIP2, UBAC1, PTGES3, ROBO2, CUL1, STAT5A, AKAP9, NFX1, RNF138, UBA6, CLSPN, PDIA6, CHCHD3, SF3B1, ALG8, NPC1, PPM1E, PRRC2C, ARHGAP24, SCFD2,
ESRRB, IARS1, PRKACB, EXOG, EDC3, USP54, PHLPP1, DCAF7, ATG10, IPO7, ACTG1, HSD17B4, TNFRSF1B, FANCM, SNAP29, BCL2L13, CDCP1, ATP8B2, SETD5, MAP3K7, TACC3, LRRFIP1, SMCHD1, SEL1L, RELN,
MAPKAP1, EXOC6, HMGCS1, MLLT10, LRRC4B, SSX2IP, RPS15, KIF11, NMT2, VRK3, HBE1, EDEM3, APTX, GOSR1, ARHGAP6, ASCC1, USP34, FBXO42, RYBP, ACER3, MAP2K1, COG7, PCDHB16, AIG1, UNC45A,
TSEN2, H1-2, CDC42BPA, MAGT1, CNST, FKBP5, NACA, DNAJC1, CHST11, RBMX, ZC3H4, TNIK, USP42, DDX6, MBD4, CD2AP, EIF2S2, SYAP1, APLP2, NUP210, DNAJC9, FBXL20, CST3, WAC, ANAPC16,
PPARGC1B, ILRUN, VPS26A, PPP1R12B, CPED1, RAD51B, TRA2A, PRAME, KMT5B, RAPGEF1, HERC2, ANKRD10, PCCA, COX8A, QKI, CPPED1, EIF4G1, ATAD3A, NBAS, LYPLA1, SDHC, NUCKS1, CLSTN1, VEGFA, TNFRSF10A,
SLC6A8, PDCD6IP, TRPC1, LPGAT1, ZNRF1, STIL, COX4I1, MSH3, PICALM, ARL8B, OGA, ARHGAP21, FBXW11, NKTR, PPIP5K2, TOM1L2, SAMD8, RIOK3, DNAH14, RPL14, NMU, TSC22D4, CDK6, SOS2, USP48,
STAM, NUCB2, KAT6B, SPIRE1, TARBP1, SCAND3, MAP3K14, CNOT1, ASH1L, TBCK, HMGN1, FAM222B, DENND1B, EIF4G3, ATP11B, SFXN4, LTAP1, FAM133B, KIF2A, ANKS1A, TFPI, ADTRP, SEC22A, LMBR1, ATP11C,
STYXL1, NFIA, BMPR2, SCARB1, ABL1, GOLGA1, ANKRD27, GMPS, MAML3, NCBP1, ZZZ3, ATG5, KCNH2, MAPK8, HOOK2, FNBP4, ZNF638, ZNF680, ULK4, P2RX1, POU2F1, SLMAP, INTS1, PKP4, TENM1,
SRRM1, PRKN, WNT5B, ZKSCAN1, MACF1, FER, EVI5, CCNT1, MMAB, PCGF3, HIC2, POLRMT, RPL23A, GAPVD1, TENT5A, ZNF780B, AK4, RAB8B, KDM6B, HSDL2, SLF1, ETFA, RNPS1, CLCN3, PSME4,
AGAP1, RB1CC1, RPL18, TNPO1, COLGALT2, FAM20B, RPLP1, GNAQ, SMIM7, KIF13B, IDE, PDIA3, EGF, VPS41, PBRM1, BRD4, KIAA0319L, IQGAP2, ZNF644, CDH12, C2CD5, ITGA5, ZBTB20, TRIM27, GCN1,
NUDT3, RPS25, KATNIP, TOMM6, AARS1, CLIC1, AKAP8L, TGOLN2, ANO10, LAMP2, BHLHE40, LMTK2, PIK3C2A, MARCHF7, DOCK11, GALNTL6, NR3C1, RPL35A, SLC38A6, IKZF4, ZFAND6, PSPC1, ZFR, HEPH, EIF3A,
SLC2A13, GATAD2A, ABTB2, ST3GAL2, GRHPR, CELF2, ARID4B, CDKAL1, CALU, TNRC6C, TET1, PIP5K1B, UBE3C, NCAPG, IL27RA, BOD1L1, MMGT1, ATF6B, CCAR1, GATA2, CCND3, SFMBT2, RBM15, SLC11A2, MAP4,
WIPF2, ZBTB35, HM13, FGF13, STIM1, NCAM2, VPS54, CCDC6, ENTHD1, ZMYND8, PTH2R, RPS6KA5, ANKRD28, CCT5, GRB2, ZC3H3, AGPAT3, ST3GAL3, SLC35E1, TOM1, FAM178B, MSMO1, NAP1L1, GTF2B, DGCR2,
RPS29, FXYD5, USP4, OSBPL9, MCM6, ADAR, ANAPC5, EHMT2, RBM17, RAB1A, SAMSN1, NDUFA5, SFTPA2, IMMP2L, ACSS2, DNAJC3, NPLOC4, TBCD, UBAP2, SUMO2, CEP290, BRINP3, ACSM3, VWDE, SGMS1,
ERGIC2, SAMD1, MORC3, TOP2B, PMEPA1, P4HA1, HACD3, UGGT1, NEBL, GPC6, TAF5L, STAT3, RNGTT, N4BP2, PTBP3, JARID2, CLIC4, RAB31, HP1BP3, FNBP1, TRAPPC12, BCAS3, PPP1R12A, BPTF, MEF2A,
OSBPL8, MACO1, PITRM1, ATP6V0B, UBE2K, TSGA10, PTPRA, RNASE1, SPATS2L, ZNF235, LRRC40, SETDB1, VPS13B, MTHFD1L, PPP3CB, CREB1, ST7L, RPL32, AOPEP, TNKS, FBXO11, HLCS, MYH10, CRTC3, ITGB1,
PI4KA, SENP6, SMARCC1, IGF2BP1, FANCC, CPOX, UQCRH, HBG1, PIGL, MBTPS2, XRCC2, POLE, SDCCAG8, RPS6KA3, EP300, SLC25A37, NPL, SCAP, IPO11, CSNK2A2, POLH, CELF1, ENSA, EPB41

Down-regulated or lower (498):
AAK1, ABCB9, ABCC1, ABCC4, ABCC5, ABHD18, ABHD3, ACSF3, ACTR3C, ACVR1, AGPAT4, AHI1, AHNAK, AHSA1, AK8, AKR1A1, ALDH1A2, ANK3, ANKRD11, ANXA1, AP2S1, APRT, ARFGEF2, ARPC2, ARRB1,
ASAH1, ASPM, ATG7, ATP2A2, ATP5F1B, ATXN10, ATXN2, BACH2, BAZ1A, BAZ1B, BAZ2B, BCAT1, BCR, BIRC6, BLM, BMAL2, BMP2K, BRAF, BRCA1, BRCA2, BRWD1, BUD23, BZW2, CAMK2G, CAMTA1,
CASC3, CASP8, CBFA2T3, CCDC88A, CCDC88C, CCDC91, CCNI, CCNY, CCT3, CDC14A, CDCA5, CENPE, CEP135, CEP350, CEP85L, CEPT1, CERS6, CFAP20DC, CHD8, CHKA, CIAPIN1, CLASP1, CLASP2, CLCN7, CLIP1,
CLPTM1, COPA, CPEB4, CRADD, CREBBP, CRK, CRPPA, CSDE1, CSNK1A1, CTNNA1, CTNNB1, DCAF6, DCP2, DDX24, DDX46, DDX50, DHX15, DHX36, DHX8, DIAPH3, DIP2A, DIP2B, DLG1, DMD, DMTF1,
DNASE1, DNMT1, DNMT3B, DPP9, DROSHA, DSCAM, DTNBP1, DYNC1H1, DYNC2I1, ECHDC1, EEF2K, EFCAB14, EGLN3, EIF2B3, EIF3M, EIF4B, EIF4G2, ELF2, ELOVL5, ELOVL6, ELP6, ENO1, EPB41L2, ESF1, ESYT1,
ESYT2, ETV6, EVL, EXOC5, EYA3, EZR, FAM13A, FANCA, FANCI, FBL, FBXL13, FCHO2, FEZ2, FLNA, FN1, FNDC3A, FOXJ3, FOXO3, FRYL, FTO, FZR1, GCC2, GDNF, GFM1, GFPT1,
GIT2, GLG1, GLRX3, GLUL, GLYR1, GNAI3, GNGT1, GOT2, GPATCH4, GPBP1, GPC5, GRID1, GRIN2D, GSTP1, GTF2E2, GTF2I, GTF2IRD1, HADHA, HDLBP, HECTD4, HELZ, HIP1, HMGXB4, HNRNPF, HNRNPU,
HNRNPUL1, HOMER1, HSP90AB1, IFT25, IGF2BP2, IGF2BP3, IGSF1, IL6ST, IMMP1L, INCENP, INTS6, INTS7, IP6K2, IPO9, IQGAP1, ITFG2, KANSL1, KCNQ5, KDM5A, KIAA1958, KIDINS220, KIF14, KNL1, KPNA3, KPNA6,
KRT18, KRT8, KTN1, LIN9, LPCAT3, LRBA, LRIF1, LUZP1, LYN, MAML2, MAN1A1, MAP3K20, MAP3K4, MAP3K5, MAP4K4, MAPK1, MAPK14, MARCHF6, MARK3, MAST2, MCM4, MCPH1, MED13, MEF2C, MEIS2,
METAP2, METTL5, MGAT5, MINDY2, MMS22L, MOB3B, MPHOSPH9, MPP2, MRPS27, MRS2, MYB, MYH9, MYLIP, MYO19, MYO1D, MYO3B, NASP, NCALD, NCAPD2, NCAPG2, NCOR1, NDE1, NDFIP1, NETO2, NF1,
NFATC3, NIBAN1, NNT, NOL10, NR2C1, NR6A1, NSUN2, NT5C2, NT5C3A, NUDCD3, NUFIP2, NUP155, NUP54, NUP98, OGDH, P4HB, PAFAH1B2, PANK3, PARD6B, PARN, PARP14, PCDH9, PCSK7, PDCD11, PELI1,
PGRMC2, PHACTR1, PHACTR4, PHC3, PHTF1, PHTF2, PIGB, PIGU, PIK3CB, PISD, PITPNA, PLEKHB2, PNKD, POFUT3, POLA1, POTEF, PPIB, PPM1D, PPM1H, PPP2R5A, PPP2R5E, PRC1, PRKCA, PRKCB, PRMT3,
PRR16, PRUNE1, PSMB7, PTPN7, PUM1, PUM2, PUS7, RAB40C, RAB6A, RABEP1, RABGAP1L, RABGGTB, RANBP10, RANBP3, RANBP9, RAP1B, RAPGEF2, RASA2, RBBP7, RBM39, RBPJ, RCC2, RCOR1, RCOR3, RDX,
RERE, RFX3, RFX7, RHBDD2, RHOBTB3, RHOH, RIC1, RNF111, RNF157, RNF213, RPAP3, RPL10A, RPL12, RPLP2, RPRD1A, RPRD1B, RPS12, RPS24, RRAS2, RRP12, RSRC1, RTN4IP1, SAFB, SAFB2, SBF2,
SEC11A, SEC24C, SEL1L3, SELENOI, SELENOS, SENP5, SENP7, SERINC3, SESN1, SF3A2, SFSWAP, SHLD2, SIK3, SIPA1L3, SLC16A1, SLC20A2, SLC25A23, SLC25A33, SLC29A2, SLC2A3, SLC39A14, SLC44A5, SLC6A4, SLC71A2, SLTM,
SMAD5, SMC4, SMC5, SMG1, SMYD3, SND1, SNX5, SNX9, SOAT1, SON, SPIDR, SPTBN1, SPTLC2, SRGAP2C, SRP72, SRRM2, SRSF3, SRSF4, SSH2, STK24, STON2, STRIP2, STXBP5, SUPT3H, SUPT6H,
SUZ12, TAF8, TAOK1, TAOK3, TBL1XR1, TCERG1, TCF12, TDG, TET3, TEX2, TFRC, TGFB1, TGFBR3, TIAM2, TIMM17A, TMC6, TMEM135, TMEM209, TMEM245, TMEM41B, TMEM59, TMEM62, TMOD3, TMPO, TMSB10,
TNPO2, TNPO3, TNRC6B, TOMM70, TOP1, TOP2A, TOP6BL, TPI1, TPM3, TPM4, TPST2, TPX2, TRAPPC10, TRAPPC8, TRPC4AP, TRPS1, TSC22D2, TTC17, TTF2, TTLL3, TUBA1B, TUBB4B, TUSC3, TXNRD1, TYW1B,
UBE2D3, UBE2Z, UBE3A, UBN2, UBP1, UBR4, UBXN4, USP32, USP8, UTP4, UXS1, VASP, VDAC2, VIM, VMP1, VRK1, WAPL, WDFY1, WDFY2, WDR26, WDR43, WDR76, WRN, WSB1, WWOX,
XPO5, XRCC5, YES1, YLPM1, YWHAE, ZBTB11, ZBTB44, ZC3HC1, ZCCHC10, ZEB2, ZFPM2, ZFYVE16, ZFYVE9, ZNF292, ZNF518A, ZNF609, ZNF611, ZNF789, ZNF804B, ZNF83, ZRANB2, ZW10, ZYG11A
